Organism: Homo sapiens
Source: Enrichr library RNAseq Automatic GEO Signatures Human
Set type: genes differentially expressed between conditions of a GEO RNA-seq study

Up-regulated or higher (250):
GKAP1, CEP68, LAPTM5, ZNF792, SLC4A5, LPAR6, SMIM14, GALNT12, TRIM52, GPRASP1, TXK, DHRS1, PCSK5, GSTM2, TSC22D3, SEC31B, WHAMM, VMAC, TRIM3, CHD6, YPEL5, AMIGO1, GTF2IRD2B, R3HDM2, GLRX,
TRIB2, ZNF740, CNNM2, KLHL24, NLRC3, TTC32, GNB5, TTC9, IL10RA, AKAP13, KIZ, ADA2, TNNT3, KIAA0319L, ZNF652, AHNAK, CSAD, PNRC1, YPEL2, DGKA, TNRC6C, GOLGA7B, RASA3, ZC3H6, ZNF862,
DNHD1, MTURN, C2orf68, TPP1, SARAF, SERINC5, PACS1, SORL1, ATP2B4, IPCEF1, TMEM71, ORAI3, SLC9A9, STX16, AMT, EPHX1, PXMP4, CARD8, BIN2, CCNG2, CITED2, PATL2, CDKN1B, PAN2, MTMR3,
TCF7, ABCC5, VAMP2, PHC1, TCP11L2, TP53INP1, LDLRAP1, EZH1, CYB561D1, CASS4, YPEL3, PBXIP1, FCMR, HSD17B11, NUAK2, GIMAP1, NR3C2, WDR19, MPRIP, MOAP1, LIMK2, ATOSA, CHKB, SULT1B1, NLRP1,
GAL3ST4, AHSA2P, CALCOCO1, BTN2A1, HERC2P9, FHIT, RBL2, KLHL36, DCAF8, PLEKHB1, GOLGA2P5, ZBTB4, AP000347.2, SLC46A3, MAN1C1, FAM111A, SNHG32, STK38, NUCB2, IRS2, HYKK, ITGA6, PMEL, TMEM63A, SNRK,
TMEM107, ATM, C1QTNF6, KLF7, GIMAP4, DOCK9, FLI1, RETREG3, RCBTB2, PLCL1, PCMTD2, RSRP1, SAP30L, RIPOR2, PGPEP1, INPP4A, DCAF5, FBXO32, CBFA2T2, PLAAT4, IL24, ARRDC5, AZIN2, GOLGA8N, BTN3A1,
CASTOR3P, CHMP7, LUC7L, ARRDC2, OSBPL2, TMEM42, PLAC8, WDR27, CFAP44, ENTPD4, PIK3IP1, ARHGEF11, MARF1, CXCR4, MTERF4, TCEA3, HPCAL4, SCML1, RBSN, DIP2A, FAM231D, FAM229A, ACACB, CYTH1, ANKRA2,
YPEL4, ZFP14, BNIP3L, ZFP36L2, ANTXRLP1, MANBA, DDX17, VIPR1, FRG1HP, EPB41, MIMS2, CLK1, GIMAP6, EDAR, PYROXD2, FYB1, KRT2, THBS3, C16orf54, KLF2, GARRE1, RP13-104F24.1, IL17RA, SRSF5, ING4,
RASGRP2, DPYD, OTULINL, ZNF33B, KLF12, N4BP2L1, PRMT2, BBS2, GIMAP2, GIMAP7, SIAE, PHF1, SYNE1, TNRC6B, LRRN2, CAPN3, PPP1R3E, TLE4, P2RY8, CAPS, XYLT1, CORO2A, IL11RA, PCYOX1L, CTDSP2,
TXNIP, ZNF767P, FBXO25, OCM, RALGAPA2, ZBTB40, WDR37, PDE3B, ADD3, GIMAP8, ANKZF1, NSUN5P1, TSC22D1, SYNE3, ITM2B, SLC35E2B, SCML4, ZNF445, LMBR1L, ZBTB18, MAL, CYTH4, PAQR8, ATXN7L1, SLC2A11

Down-regulated or lower (250):
AATF, ABCE1, ABCF2, ACACA, ADSL, AFG3L2, AHSA1, AK2, AMD1, ANKRD40, ANP32A, ATP1B3, ATP2A2, ATP5F1B, ATP5MC3, B4GALT5, BCCIP, BCL2A1, BMS1, BRIX1, C8orf33, CAPRIN1, CCND2, CCT2, CCT3,
CCT4, CCT5, CCT6A, CCT7, CCT8, CD2, CD69, CDC123, CHCHD3, CISD1, CNOT9, CSE1L, CSNK2A1, CSTF2, CYCS, CYP51A1, DCAF13, DCUN1D5, DDB1, DDX21, DHX33, DKC1, DLAT, DNAJA1, DNAJB11,
DRG1, EBNA1BP2, EFTUD2, EIF2B3, EIF2S1, EIF3I, EIF3J, EIF4A1, EIF4A3, ELOA, ETF1, EZH2, FABP5, FKBP1A, FKBP4, G3BP1, GARS1, GART, GEMIN5, GFOD1, GLRX3, GNL2, GNPDA1, GOT1, GRPEL1,
GSPT1, GSR, GTF2A2, GTF3C6, GTPBP4, HEATR1, HERPUD1, HMGCS1, HNRNPAB, HNRNPC, HNRNPM, HNRNPR, HSP90AA1, HSP90AB1, HSPA4, HSPA8, HSPA9, HSPD1, HSPE1, HSPH1, IARS1, IL2RA, ILF2, INTS14, IRF4,
ISG20L2, KARS1, KCMF1, KIF3B, KPNA2, LARP4, LRRC59, LYAR, MAIP1, MAPRE1, MLEC, MNAT1, MRPL3, MRPS15, MRPS23, NAA15, NAA20, NAA50, NASP, NAT10, NDUFA9, NFKB1, NIP7, NOL10, NOL11,
NOL7, NOLC1, NOP58, NUCLEOLIN, NUP155, NUP188, NUP35, NUP58, ODC1, OTUD7B, PA2G4, PAK1IP1, PDIA3, PDIA6, PDSS1, PGAM1, PHF5A, PITPNA, PLAGL2, PNO1, POLR2D, POLR3A, POMP, POP1, POP4,
PPIL1, PRDX1, PRDX3, PRDX4, PRKDC, PRMT5, PRPF4, PSMA1, PSMA2, PSMA4, PSMA5, PSMA6, PSMB1, PSMB2, PSMB7, PSMC1, PSMC2, PSMD1, PSMD11, PSMD12, PSMD14, PSMD7, PSME3, PTPN11, PUM3,
RAD23B, RAE1, RAN, RBBP8, RPF2, RPL7L1, RPN1, RRP1B, RTCB, RUVBL1, SDHB, SEC11C, SEC23B, SEH1L, SELENOI, SERBP1, SF3B3, SF3B6, SIAH2, SLC16A1, SLC25A32, SLC25A33, SLC35B1, SLC39A14, SLC43A3,
SMS, SNRNP40, SNRPB2, SNRPD1, SRGN, SRSF1, SSBP1, SSRP1, STARD7, STIP1, STRAP, STT3A, SYNCRIP, TCP1, TFB2M, TFRC, TIMM17A, TIMM21, TIMM23, TIPIN, TMX2, TNPO3, TRMT10C, TSLIG3A, TSR1,
TTC27, TTC4, TUBA1B, TUBA1C, TXNDC5, UBAP2L, UMPS, UTP11, UTP14A, UTP15, UTP20, UTP4, UTP6, VCP, VDAC1, WARS1, WDR12, WDR77, XPO5, XRCC6, YRDC, YWHAE, YWHAG, ZMPSTE24, ZPR1

Gene set: Eomes-Expressing Ptpn22 1858T Allele GSE94859 1
Study: GSE94859
